Organism: Homo sapiens
Source: Enrichr library LINCS L1000 Chem Pert
Set type: genes differentially expressed after treatment with a drug or compound
Resource: https://clue.io/

Up-regulated or higher (67):
- RFX1 (regulatory factor X1)
- POLR2I (RNA polymerase II subunit I)
- CCDC144A (coiled-coil domain containing 144A)
- IER3IP1 (immediate early response 3 interacting protein 1)
- L1CAM (L1 cell adhesion molecule)
- DR1 (down-regulator of transcription 1)
- IDUA (alpha-L-iduronidase)
- FOXM1 (forkhead box M1)
- HSPG2 (heparan sulfate proteoglycan 2)
- PLXDC1 (plexin domain containing 1)
- INTS9 (integrator complex subunit 9)
- DYNC1LI2 (dynein cytoplasmic 1 light intermediate chain 2)
- SOD2 (superoxide dismutase 2)
- SPINK2 (serine peptidase inhibitor Kazal type 2)
- KIF17 (kinesin family member 17)
- ANAPC5 (anaphase promoting complex subunit 5)
- CPD (carboxypeptidase D)
- JMJD7 (jumonji domain containing 7)
- PLP1 (proteolipid protein 1)
- PODXL (podocalyxin like)
- CYP1A2 (cytochrome P450 family 1 subfamily A member 2)
- DMWD (DM1 locus, WD repeat containing)
- ATP2C1 (ATPase secretory pathway Ca2+ transporting 1)
- SLC22A1 (solute carrier family 22 member 1)
- MARS1 (methionyl-tRNA synthetase 1)
- PTGDR (prostaglandin D2 receptor)
- NPHP4 (nephrocystin 4)
- CCND2 (cyclin D2)
- IL27RA (interleukin 27 receptor subunit alpha)
- POLR3F (RNA polymerase III subunit F)
- NSUN5 (NOP2/Sun RNA methyltransferase 5)
- LMO4 (LIM domain only 4)
- APBA1 (amyloid beta precursor protein binding family A member 1)
- PIGF (phosphatidylinositol glycan anchor biosynthesis class F)
- SLC38A6 (solute carrier family 38 member 6)
- MSX1 (msh homeobox 1)
- TXNRD1 (thioredoxin reductase 1)
- IFT81 (intraflagellar transport 81)
- APEH (acylaminoacyl-peptide hydrolase)
- RNASEH2A (ribonuclease H2 subunit A)
- SLC38A7 (solute carrier family 38 member 7)
- CYP51A1 (cytochrome P450 family 51 subfamily A member 1)
- SQLE (squalene epoxidase)
- SRC (SRC proto-oncogene, non-receptor tyrosine kinase)
- PRX (periaxin)
- ADH5 (alcohol dehydrogenase 5 (class III), chi polypeptide)
- DBP (D-box binding PAR bZIP transcription factor)
- CLCNKB (chloride voltage-gated channel Kb)
- HSPA1L (heat shock protein family A (Hsp70) member 1 like)
- PLEKHH3 (pleckstrin homology, MyTH4 and FERM domain containing H3)
- CRY2 (cryptochrome circadian regulator 2)
- JPH3 (junctophilin 3)
- SLC30A10 (solute carrier family 30 member 10)
- IDH3B (isocitrate dehydrogenase (NAD(+)) 3 non-catalytic subunit beta)
- SYNRG (synergin gamma)
- SPICE1 (spindle and centriole associated protein 1)
- PATJ (PATJ crumbs cell polarity complex component)
- SPIDR (scaffold protein involved in DNA repair)
- BNC2 (basonuclin zinc finger protein 2)
- KDM4A (lysine demethylase 4A)
- ANKRA2 (ankyrin repeat family A member 2)
- SPPL2B (signal peptide peptidase like 2B)
- SIGLEC8 (sialic acid binding Ig like lectin 8)
- CDC14A (cell division cycle 14A)
- BTF3P11 (basic transcription factor 3 pseudogene 11)
- VEGFA (vascular endothelial growth factor A)
- NPTN (neuroplastin)

Down-regulated or lower (32):
ASB1 CIB2 PYGL DUSP3 IGHM CD86 FOXJ3 ACO2 FMO2 ADRB3 CHD7 ADGRB3 JADE2 DENR GFI1B DICER1 ADCY2 ESS2 NPEPL1 CDH2 CD84 BTC HEMK1 OXCT1 DLGAP1
STAT5B BCLAF1 CALML5 EML3 CACNB1 LSR BRD4

Set: CPC014 PC3 24H-a8674-10.0
